# Buspirone

Organism: Homo sapiens
Source: Enrichr library LINCS L1000 Chem Pert Consensus Sigs
Set type: genes differentially expressed after treatment with a drug or compound
Resource: https://maayanlab.cloud/sigcom-lincs/#/Download

Up-regulated or higher (248):
IGF1, NEK2, PLA2G2A, C2CD2, GABRE, NHERF1, PSCA, OLFM1, DACH1, MATN2, LYPLA1, APOLD1, PTGER2, ELK3, ANK2, NETO2, SARAF, ANOS1, F5, SELENBP1, CP, PDE10A, LAPTM4B, MYRIP, SQLE,
SYNM, LPL, MAN1C1, CEACAM1, MT1X, TUBB2B, LRRC17, BAG3, SOX9, ARNT2, ADH1B, RARRES1, MELK, C1QB, NFE2L3, PPP3CA, MAF, FCER1A, PCNA, PKM, MXI1, PDGFC, BEX1, CCL21, UCP2,
NFATC3, AOX1, CLGN, ZNF586, HMGCS1, SLC30A1, RGS5, CGRRF1, TUBB2A, MAB21L2, RNASE6, BTG3, DERA, CXCL12, RIN2, PRKCA, CENPX, ZNF573, ODAM, MYLK, NELL2, C7, MAGEA12, MS4A6A, CD1E,
HOXB6, ACTA2, ACKR1, MAGEA3, MSMB, SCD, LRP12, NUSAP1, FDPS, CD3G, RRM2, SV2C, FZD10, FAM114A1, SNCAIP, SCAND1, CNN3, SOAT1, PRDX4, NBEA, MAGEA6, ZFPM2, GSTA1, RPA3, MRPL12,
HLA-DPB1, SORD, TCIM, ITGAE, PALMD, ASPH, KIF14, TMEM176B, CCN1, TMEM70, PHLDA1, CD44, STUB1, GATA2, MFHAS1, PLAAT1, TIMP4, NFIB, PLN, FRMD4A, EEF1D, THBS4, MAFB, STC1, STEAP3,
FABP4, ROBO1, GPI, FADS2, RRS1, WT1, AHNAK2, VDAC2, MYH11, PRDX2, POLR2I, CDKN2C, SPP1, PCP4, MSMO1, CRISP3, MEIS2, CCNI, OLFM4, SLC25A46, PDZD2, CLU, CST4, PFKP, IDO1,
EIF3K, SHLD2, IFRD2, IL15, SMAD2, DBI, ACTG2, TXNL4A, NLGN4X, MANSC1, SUMO3, FPGS, GPX3, ARHGAP6, CYC1, ATOX1, MGP, IL33, CLC, MAPKAP1, MSRB2, SUPV3L1, PDLIM4, L1CAM, CD59,
SGCE, NSDHL, C1QA, KRT81, PKIA, CYP4B1, S100A10, SETMAR, CD209, DKK4, DPYSL3, TM4SF1, HSPA8, EIF1AY, EDNRA, PGAM1, DENND1B, TMEM176A, CD40, SNAP25, AKR7A2, MEIS1, CSRP2, TMEM158, IRAK1,
ITGB1BP1, LRIG1, PVALB, PRKAG2, SFRP1, LAP3, CHGB, SORBS1, CXCL2, MRPL15, LY96, PCOLCE2, VWF, HOXB2, PTGFR, INHBB, FRAT2, LXN, UQCR10, MEOX1, CCR2, GRK5, VOPP1, CBR3, CCL19,
BMPR1A, ST6GAL1, E2F2, TIAM1, NME1, HLA-DMB, NEFH, PLCB4, CST1, CDC42EP3, GREM1, DES, BAG2, ALOX5AP, TRIB2, GIMAP6, RCBTB2, BAG1, PPOX, MARCKSL1, AQP3, PDLIM5, TYMS

Down-regulated or lower (242):
ABAT, ABCA2, ACADVL, ADCY9, AGT, AGTPBP1, AHCYL1, AHSG, AK5, AKAP9, AKIRIN1, AKR1C1, AKR1C2, AKR1C3, ALDH8A1, AMBP, AMDHD2, APBB2, APOA1, APOA2, APOBEC3B, AREG, ARG1, ARHGAP32, ARHGEF4,
ARMCX2, ARMCX3, ASNS, ASS1, BCL11A, BIK, BLNK, BTG2, CA12, CA2, CALCOCO2, CAP1, CAPN3, CASP10, CBFA2T3, CBS, CD164, CD200, CD22, CDC25B, CDKN1C, CELSR2, CERS2, CGA, CHAC1,
CHMP4A, CHP1, CHST15, CIAO3, CLDN4, CLIC3, COG7, COL4A5, COL9A2, CRK, CTH, CTNND1, CTR9, CX3CR1, CYB5R2, CYP1A1, CYP2E1, DHRS2, DHTKD1, DLK1, DLX2, DLX5, DNAJA3, DNAJB2, DNM1L,
DNTT, DSP, EFNB2, EGR1, ELF3, EPCAM, ERBB3, ETS2, EZR, FAAH, FAM131A, FBXW7, FEZ1, FLRT3, FST, GDF15, GLDC, GNAI1, GRAMD2B, GREB1, GSTM3, HAL, HDAC1, HDAC5, HGD,
HLA-A, HLA-B, HLA-C, HLA-F, HMOX1, HNRNPH2, HPGD, IFI27, IFITM1, IGFBP2, IGSF1, IL13RA2, IRF7, IRF9, KAZN, KCNJ2, KCTD13, KIAA0753, KIF5C, KLF4, KLHL24, KLK10, KLK6, KRT14, KRT16,
KRT17, KRT19, LAMB3, LGALS3, LGALS3BP, LHPP, LMO4, LSM5, LYN, MAP2, MAP7, MAPT, MARF1, MBNL2, MEF2C, MET, METRN, MLXIP, MMP7, MPHOSPH8, MRC2, MSX1, MTMR11, MYB, MYH10,
MYO1B, MYO6, MYOF, MYRF, NAT1, NEDD9, NFE2, NRGN, NUDT11, PAQR6, PCK2, PDGFRA, PENK, PER1, PKP3, PLAAT3, PLIN3, POF1B, PPL, PRPF4, PRR36, PRSS21, PSAT1, PSMB8, PSMD13,
RAB3B, RAD23B, RBBP8, RBP4, RCAN1, RGS2, RHOD, RIOK3, RIPOR2, RND1, RNH1, SATB2, SCUBE2, SERPINA1, SERPINA3, SERPINB5, SERPINF1, SFN, SFTPB, SFTPC, SFTPD, SH2B2, SIAH2, SIDT2, SIRT3,
SLC1A1, SLC25A14, SLC38A2, SLC75A1, SLC7A5, SMC1A, SPINK2, SPRR2B, SRC, SRPRA, SSBP2, STC2, STK38, STK38L, SWAP70, SYT17, TACSTD2, TBX2, TCL1B, TF, THBS2, TICAM1, TIMM22, TIMP1, TLE4,
TNFRSF12A, TNFSF10, TPD52L1, TPM4, TRPM4, TRPV2, TSLIG3A, TTC39A, TUFT1, TXNIP, VAMP2, VAV3, WASHC4, WWC3, ZC3H12A, ZNF117, ZSCAN18
